Hcm systemic secondary present diseases, PMC5083855 (Table2)
Homo sapiens, Enrichr library Table Mining of CRISPR Studies

Study: PMC5083855
Set type: hits from tables of published CRISPR screens

Genes (12):
RAF1, AGL, PRKAG2, PTPN11, LAMP2, GBE1, RIT1, GLA, DMPK, FXN, BRAF, GAA
